Organism: Homo sapiens
Source: Harmonizome dataset Tahoe Therapeutics Tahoe 100M Perturbation Atlas
Set type: drug perturbation
Association: gene-drug perturbation associations by differential expression of gene following drug perturbation
Measurement: gene expression by RNA-seq

Increased expression (100):
- FTH1 (ferritin heavy chain 1)
- DCBLD2 (discoidin, CUB and LCCL domain containing 2)
- HSP90AA1 (heat shock protein 90 alpha family class A member 1)
- NFKBIA (NFKB inhibitor alpha)
- APP (amyloid beta precursor protein)
- HSP90AB1 (heat shock protein 90 alpha family class B member 1)
- B2M (beta-2-microglobulin)
- MYH9 (myosin heavy chain 9)
- SRRM2 (serine/arginine repetitive matrix 2)
- EEF2 (eukaryotic translation elongation factor 2)
- DDIT4 (DNA damage inducible transcript 4)
- ZNF292 (zinc finger protein 292)
- MATR3 (matrin 3)
- ANXA1 (annexin A1)
- YBX1 (Y-box binding protein 1)
- TBL1XR1 (TBL1X/Y related 1)
- RPL32 (ribosomal protein L32)
- IGF2BP2 (insulin like growth factor 2 mRNA binding protein 2)
- RPL18 (ribosomal protein L18)
- HELZ (helicase with zinc finger)
- APLP2 (amyloid beta precursor like protein 2)
- LOC102724023 (glutamine amidotransferase class 1 domain containing 3B)
- SMAD3 (SMAD family member 3)
- NPM1 (nucleophosmin 1)
- MACF1 (microtubule actin crosslinking factor 1)
- SET (SET nuclear proto-oncogene)
- FHIP1A (FHF complex subunit HOOK interacting protein 1A)
- SON (SON DNA and RNA binding protein)
- RACK1 (receptor for activated C kinase 1)
- EZR (ezrin)
- DIAPH1 (diaphanous related formin 1)
- RPL26 (ribosomal protein L26)
- TRIO (trio Rho guanine nucleotide exchange factor)
- RLF (RLF zinc finger)
- BBX (BBX high mobility group box domain containing)
- NEDD4L (NEDD4 like E3 ubiquitin protein ligase)
- HSPA8 (heat shock protein family A (Hsp70) member 8)
- RPS3 (ribosomal protein S3)
- RPS6 (ribosomal protein S6)
- TPM3 (tropomyosin 3)
- RPL12 (ribosomal protein L12)
- GOLGA4 (golgin A4)
- GOLGB1 (golgin B1)
- FXR1 (FMR1 autosomal homolog 1)
- NR1D2 (nuclear receptor subfamily 1 group D member 2)
- TMSB4X (thymosin beta 4 X-linked)
- JMJD1C (jumonji domain containing 1C)
- KIF5B (kinesin family member 5B)
- SNX9 (sorting nexin 9)
- SPTAN1 (spectrin alpha, non-erythrocytic 1)
- DNAJC5 (DnaJ heat shock protein family (Hsp40) member C5)
- FNBP1L (formin binding protein 1 like)
- SYNE2 (spectrin repeat containing nuclear envelope protein 2)
- KDM3A (lysine demethylase 3A)
- KDM6A (lysine demethylase 6A)
- RPL36 (ribosomal protein L36)
- RNF145 (ring finger protein 145)
- ECT2 (epithelial cell transforming 2)
- DDX5 (DEAD-box helicase 5)
- NAP1L1 (nucleosome assembly protein 1 like 1)
- MACC1 (MET transcriptional regulator MACC1)
- TXNRD1 (thioredoxin reductase 1)
- PRRC2C (proline rich coiled-coil 2C)
- SPTBN1 (spectrin beta, non-erythrocytic 1)
- SLTM (SAFB like transcription modulator)
- FOSB (FosB proto-oncogene, AP-1 transcription factor subunit)
- RSRC2 (arginine and serine rich coiled-coil 2)
- OGA (O-GlcNAcase)
- DSG2 (desmoglein 2)
- ITGB8 (integrin subunit beta 8)
- PPP2R2A (protein phosphatase 2 regulatory subunit Balpha)
- ORC4 (origin recognition complex subunit 4)
- RNF213 (ring finger protein 213)
- DSPP (dentin sialophosphoprotein)
- BPTF (bromodomain PHD finger transcription factor)
- PABPC1 (poly(A) binding protein cytoplasmic 1)
- PNN (pinin, desmosome associated protein)
- NRIP1 (nuclear receptor interacting protein 1)
- RSL1D1 (ribosomal L1 domain containing 1)
- IRS2 (insulin receptor substrate 2)
- TPR (translocated promoter region, nuclear basket protein)
- RPS12 (ribosomal protein S12)
- DHRS2 (dehydrogenase/reductase 2)
- IER3 (immediate early response 3)
- NCKAP1 (NCK associated protein 1)
- AFDN (afadin, adherens junction formation factor)
- RPL35 (ribosomal protein L35)
- RPS7 (ribosomal protein S7)
- TOP2B (DNA topoisomerase II beta)
- TUSC3 (tumor suppressor candidate 3)
- PHF3 (PHD finger protein 3)
- RUNX1 (RUNX family transcription factor 1)
- PARD6B (par-6 family cell polarity regulator beta)
- VPS13B (vacuolar protein sorting 13 homolog B)
- ELF3 (E74 like ETS transcription factor 3)
- AFF4 (ALF transcription elongation factor 4)
- RICTOR (RPTOR independent companion of MTOR complex 2)
- CDC27 (cell division cycle 27)
- EPB41L5 (erythrocyte membrane protein band 4.1 like 5)
- TJP1 (tight junction protein 1)

Decreased expression (100):
- TMSB10 (thymosin beta 10)
- GAPDH (glyceraldehyde-3-phosphate dehydrogenase)
- PTMA (prothymosin alpha)
- RPL35A (ribosomal protein L35a)
- NDRG1 (N-myc downstream regulated 1)
- HSPA5 (heat shock protein family A (Hsp70) member 5)
- MT2A (metallothionein 2A)
- ASPH (aspartate beta-hydroxylase)
- ACTG1 (actin gamma 1)
- TPM4 (tropomyosin 4)
- IGFBP3 (insulin like growth factor binding protein 3)
- SIPA1L3 (signal induced proliferation associated 1 like 3)
- AGAP1 (ArfGAP with GTPase domain, ankyrin repeat and PH domain 1)
- HMGA1 (high mobility group AT-hook 1)
- RAD51B (RAD51 paralog B)
- HMGA2 (high mobility group AT-hook 2)
- PKM (pyruvate kinase M1/2)
- UBE2E2 (ubiquitin conjugating enzyme E2 E2)
- RPL34 (ribosomal protein L34)
- DLC1 (DLC1 Rho GTPase activating protein)
- LRRFIP1 (LRR binding FLII interacting protein 1)
- FTL (ferritin light chain)
- RHEX (regulator of hemoglobinization and erythroid cell expansion)
- ALCAM (activated leukocyte cell adhesion molecule)
- IMMP2L (inner mitochondrial membrane peptidase subunit 2)
- TPT1 (tumor protein, translationally-controlled 1)
- S100A6 (S100 calcium binding protein A6)
- GNB1 (G protein subunit beta 1)
- POTEF (POTE ankyrin domain family member F)
- UPP1 (uridine phosphorylase 1)
- FHIT (fragile histidine triad diadenosine triphosphatase)
- CCND1 (cyclin D1)
- RPS24 (ribosomal protein S24)
- ATG7 (autophagy related 7)
- PCED1B (PC-esterase domain containing 1B)
- PGK1 (phosphoglycerate kinase 1)
- KRT19 (keratin 19)
- HMGB1 (high mobility group box 1)
- BICD1 (BICD cargo adaptor 1)
- LAMB3 (laminin subunit beta 3)
- RPL23 (ribosomal protein L23)
- ENO2 (enolase 2)
- PTP4A2 (protein tyrosine phosphatase 4A2)
- DIAPH3 (diaphanous related formin 3)
- DSCAML1 (DS cell adhesion molecule like 1)
- CD44 (CD44 molecule (IN blood group))
- PCNX4 (pecanex 4)
- FNDC3B (fibronectin type III domain containing 3B)
- MAP4 (microtubule associated protein 4)
- GNAS (GNAS complex locus)
- RPLP1 (ribosomal protein lateral stalk subunit P1)
- SPINT2 (serine peptidase inhibitor, Kunitz type 2)
- RBMS3 (RNA binding motif single stranded interacting protein 3)
- PHLDB2 (pleckstrin homology like domain family B member 2)
- S100A9 (S100 calcium binding protein A9)
- NUCKS1 (nuclear casein kinase and cyclin dependent kinase substrate 1)
- EGFR (epidermal growth factor receptor)
- KPNB1 (karyopherin subunit beta 1)
- TM4SF1 (transmembrane 4 L six family member 1)
- LDHA (lactate dehydrogenase A)
- F3 (coagulation factor III, tissue factor)
- ARPC2 (actin related protein 2/3 complex subunit 2)
- VCL (vinculin)
- SHANK2 (SH3 and multiple ankyrin repeat domains 2)
- SEPTIN9 (septin 9)
- YWHAB (tyrosine 3-monooxygenase/tryptophan 5-monooxygenase activation protein beta)
- ANKRD11 (ankyrin repeat domain 11)
- RPS8 (ribosomal protein S8)
- PRELID2 (PRELI domain containing 2)
- PSD3 (pleckstrin and Sec7 domain containing 3)
- RPL38 (ribosomal protein L38)
- TBC1D22A (TBC1 domain family member 22A)
- RAB7A (RAB7A, member RAS oncogene family)
- EIF1 (eukaryotic translation initiation factor 1)
- MAML2 (mastermind like transcriptional coactivator 2)
- VDAC1 (voltage dependent anion channel 1)
- SH3KBP1 (SH3 domain containing kinase binding protein 1)
- PTGS1 (prostaglandin-endoperoxide synthase 1)
- PMEPA1 (prostate transmembrane protein, androgen induced 1)
- TUBA1B (tubulin alpha 1b)
- KRT7 (keratin 7)
- FOSL1 (FOS like 1, AP-1 transcription factor subunit)
- UACA (uveal autoantigen with coiled-coil domains and ankyrin repeats)
- ITGA6 (integrin subunit alpha 6)
- ABCC3 (ATP binding cassette subfamily C member 3)
- CLDN1 (claudin 1)
- ACTN4 (actinin alpha 4)
- MTHFD1L (methylenetetrahydrofolate dehydrogenase (NADP+ dependent) 1 like)
- BRIP1 (BRCA1 interacting DNA helicase 1)
- ZNF609 (zinc finger protein 609)
- SUCLG2 (succinate-CoA ligase GDP-forming subunit beta)
- SMC4 (structural maintenance of chromosomes 4)
- RPL31 (ribosomal protein L31)
- RPS25 (ribosomal protein S25)
- APOLD1 (apolipoprotein L domain containing 1)
- CHCHD2 (coiled-coil-helix-coiled-coil-helix domain containing 2)
- LASP1 (LIM and SH3 protein 1)
- ARL4C (ARF like GTPase 4C)
- IARS1 (isoleucyl-tRNA synthetase 1)
- ZFAND3 (zinc finger AN1-type containing 3)

Set: TAK-901_HEC-1-A
TAK-901 perturbation in HEC-1-A cell line (Tahoe Therapeutics)
